IRAK3
Homo sapiens, Harmonizome dataset LINCS L1000 CMAP CRISPR Knockout Consensus Signatures

interleukin-1 receptor-associated kinase 3. This gene encodes a member of the interleukin-1 receptor-associated kinase protein family. Members of this family are essential components of the Toll/IL-R immune signal transduction pathways. This protein is primarily expressed in monocytes and macrophages and functions as a negative regulator of Toll-like receptor signaling. Mutations in this gene are associated with a susceptibility to asthma. Alternate splicing results in multiple transcript variants. [provided by RefSeq, May 2010] (NCBI Entrez Gene Database, 11213)

Link: https://ncbi.nlm.nih.gov/gene/11213
Set type: gene perturbation
Association: gene-gene associations by differential expression of gene A following perturbation of gene B
Measurement: gene expression by L1000 assay

Increased expression (248):
IFI6 IFI27 HSPA1A CXCL8 CHAC1 AGR2 TCN1 IFIT1 ISG15 S100P ATF3 IFI44 IRF7 FLRT3 HMOX1 TENT5A TSPAN8 MX1 SLC12A2 QPRT DKK1 PLAAT3 OLFM4 LTF PIP
TFPI2 SCAND1 AREG CFD IFI44L FEZ1 MS4A3 ADAMTS1 SLPI GNG11 CXCL12 PCNA LSM5 REG1A CRIP1 IFIT3 RPS27L AMIGO2 SRPX APOD FOSB TIMM17B TOB1 INAVA INPP4B
LGALS3 RAB32 NXN TGFBI SERPINB2 CNIH4 PTGS2 EEF1D CGRRF1 H2BC5 CDKN1A INHBA PRSS3 CFB TM4SF1 CEACAM6 JCHAIN GNA11 ZNF586 AKR1C3 TNFAIP3 GALC IFI35 DHRS7 JAM3
GULP1 DDIT3 LCN2 DDRGK1 PROM1 TPSAB1 MIR22HG PDCD4 FST PDZK1IP1 PLIN2 UTP14A PFDN4 SP110 TFF1 LY6E TFAP2C DCN CHMP4A GRN NRBF2 CTSG UBE2L6 ELANE FLNA
VEGFC SFRP1 GREM1 IL7R GAS6 C21orf91 GUK1 MAP4K4 ITM2A EGR1 RRAD RPL36 SCGB1D2 FAM50A GSTM3 PYCARD NEU1 SERPINB5 HERC5 RBPMS UXT TM4SF20 OSR2 PERP SSR4
CNN1 TPPP3 KRT14 CSRP1 LTBP2 EOLA1 SFN MSRB2 AEBP1 STK10 SLC38A2 DCT ASNS RPP38 ANXA3 HGF YTHDF1 GADD45A CDR2L BTG1 NAT1 ME1 SLC18A1 GPR137B H2AC8
IER5 AMH TPBG ICOS AZGP1 IL13RA2 NOTCH2NLA LAMP5 GPM6B MX2 POF1B OLFML3 TNFRSF25 DACH1 UPP1 ROBO1 USP3 NSG1 CDKN1C GNG5 SLC10A3 CHIC2 DHRS2 CLGN NSDHL
NDUFB11 IRF9 PLN THBS4 JUP MLPH DHCR7 GPX2 CHMP6 PHLDA3 KLK5 EOLA2 UQCRQ CASP4 THBS2 PMAIP1 OAS3 ITPRID2 TES TGFB1I1 KYNU MYO6 ELF4 STEAP1 CREM
G0S2 MGAM CRAT PSMA7 RPL26L1 FGFR1 PQBP1 MITF CXCL2 ATP5MG GLA COL6A2 MKNK2 KLK10 OAS1 COX7A2 PDLIM4 KRT5 COXFA4 EFNA1 MDK BPI CDC42 COL17A1 ADIRF
RFX5 GATA6 ZNF410 WFDC1 KAT6B HEPH COL9A3 DEGS1 AKAP12 ATP6V0B COMMD4 ERP44 SFRP4 RALA UFD1 FABP4 ARMCX6 CCND2 SLC30A1 CALML5 LAMA5 SF3B5 MUC13

Decreased expression (249):
SELENOP, ENOPH1, TMEM176B, ALDH5A1, BEX1, NDFIP1, FAM3C, SIRT3, ZMIZ1, MMP12, POSTN, TMT1A, WEE1, SDC2, PLS1, CCNA2, SNX10, ZNF395, DCK, PNMA2, NRN1, HMGB1, CDK14, CHI3L1, TMEM176A,
SERPINB9, COL4A1, ASCL1, LMO3, VSNL1, IPO5, NNT, PRKDC, TP53, SNAP25, CLCN3, CXCL13, MACF1, TNS3, G3BP1, MEN1, SLC7A1, CPE, SEC14L1, TRIB2, ENPP2, ENO2, OLFM1, CYFIP1, CCT8,
SLC1A3, APLP2, GABBR1, ATP6V1B2, GSAP, HNMT, TCTA, MYBL1, NAV2, HPRT1, GNAQ, COL3A1, LDB2, SUB1, RIDA, FZD5, YWHAH, CHST1, RAB2A, PXDN, ATP6V1A, EMP1, OSBPL3, SUCLG2, PLPBP,
UBE2N, SRSF1, TERF2, ALB, KLHL2, LMO2, TPD52, AGPAT5, HNRNPA3, CXCL9, TBC1D31, ADAM28, KRR1, TOP2A, CENPE, MTHFD1, EREG, SEH1L, GALNT12, MMP9, ANOS1, C1RL, ADAM10, THY1, BHMT,
UBA6, RPRD1A, PUS7, SLC37A4, SMCHD1, POLE2, ATP2A2, CAND1, RGCC, CLDN10, LOXL2, BUB1B, ADORA2B, PBX1, IPO7, MREG, RBM8A, PBX3, FABP7, VEGFA, CHST15, MYBPC1, PLA2G7, FAM120A, OPHN1,
TDO2, PTPRE, FLI1, NUSAP1, XPO7, GLUL, SEL1L3, ARHGEF12, ATAD2, PSIP1, ADM, XYLT1, COXFA4L2, ADAMDEC1, TOMM20, COL5A1, A2M, CSF2RB, PLPP3, SPINK2, CPQ, SPRR3, SLC16A1, NCK1, SERPINA1,
AHCYL2, ALDH3A2, SLC2A5, USP34, TNKS, EFNB3, EFEMP1, ICMT, ARL6IP1, PPP1CB, GBA1LP, DRAM1, RIMBP2, PPBP, KANK1, LRBA, CAMK2N1, AKAP11, ACTR2, MPZL2, RAB25, SMCO4, NDUFA5, COL1A2, CBX5,
UBL3, OPA1, LIG1, NEBL, GRB7, CYP27A1, BCL7A, ACAP2, WSB2, TARBP1, PAH, PIPOX, RAB27A, DUT, SLC39A14, TCF4, SOD2, SORBS2, TNC, ANP32A, ITIH3, SCN3B, CA11, EIF2AK2, SYN1,
RGS13, EFHD1, DAPK1, PANK3, CLIP1, SLC39A8, ABHD2, ZNF83, CFI, SUMO3, PPP2R1B, SPARC, PLCG2, ACYP1, LMAN1, CRIM1, PCNT, NEK4, PACSIN2, RNF128, GRB10, NUDT21, LYN, SRI, DMXL1,
IMPA2, CYP2A6, IGFBP1, IDO1, MFHAS1, NDRG2, RTN1, PEA15, PAX5, CA2, DOK5, TPST2, AKAP7, KRAS, MFNG, CIT, RIMS3, DPYD, MLEC, EDEM3, BNIP3, ACADM, P2RX5, VWF
